Organism: Homo sapiens
Source: Enrichr library L1000 Kinase and GPCR Perturbations
Set type: genes differentially expressed after knockdown, knockout, mutation or overexpression of the named gene
Resource: https://clue.io/

Up-regulated or higher (300):
NFE2L2 NAT9 RPL31 MAS1 OSBPL7 MASP1 TECPR2 PEX12 KCNG1 CYSLTR2 ACHE PTPN1 NTSR2 MCOLN1 QTGAL BTC EXTL1 CCS TPT1 CEP70 TXNRD3 SLC2A11 AFF2 SULT4A1 ROS1
INTS3 COX7C SLC12A4 HSPA1L PPP4R2 SETDB1 LY6G6E UBE4A FAM114A2 SAFB2 L3MBTL1 FARSA SLC23A2 VIPR2 IFT38 ABCB8 NDRG2 OGFOD2 H2BC3 KDM4A DECR1 NEUROG3 NDUFA5 MED7 ASMTL-AS1
ID2B SLC25A38 TOM1 RAD50 SSBP1 PSMD12 PPFIA3 ULK4 DDO IL21 KLHL29 ASTN1 DIS3 ARHGEF28 KLHL35 BPY2 RNF8 ATR RSRC2 SIRT3 HOXA6 CCT8L2 HINT1 FAM76A NDST2
CLTCL1 ADGRG3 EDA KAT2A PSPN GPR75 OR10C1 PIGZ SKIC3 OMP CCT8 PCNX1 BRS3 ASIC2 RPS14 CD28 SFMBT1 BFSP2 PARK7 SLC25A6 PCDHA3 FASTK TMED1 CLASP2 RPS28
CEP164 FRS3 GRIN2C PTPN2 C2orf42 RAN NCAM1 MAP2K5 TRAF3IP2 ARHGEF4 ERICH1 RRP12 ZP2 OXSM DDX49 UGP2 GDNF EIF1B RB1CC1 NDUFA2 PEX16 ZNF428 H2BC15 DYRK1B RGR
BCKDHB ELAC1 PTGER1 URB1 ZSWIM1 PRKN LAP3 INSRR SARS2 BCAN GMPR2 CPSF7 CPLANE1 NENF CTR9 CCDC30 MMS19 NUS1P3 GPR21 SLC16A8 MCF2 RBM34 USP19 SLC66A3 RPL7
ORC5 LOC282997 HSPA9 LOC100131510 SH2D3C ADAMTS7 CHRNA3 TRIP11 ADCY8 LOC729164 SLC25A28 PTPRM CROCC TUBGCP2 RPL12 MSH3 ICE1 OR2F1 NR1I3 XPNPEP1 ABTB2 EIF3M PSG11 CYP3A43 SLC22A17
FKBPL PIK3C3 MBD1 CDK3 SEPTIN4 KRT33B BCL2L10 IFT54 COL4A3 CADM4 TNR SCNN1D PCM1 C1QL1 TRPC2 GCDH UBA3 OCRL IDH1 SCAND2P EXOSC10 TRMT1 INPP5B LOC145678 CEP63
OR3A2 TMEM59L MAP1A UROD KIR2DL1 HP1BP3 PSMC2 TAS2R14 PRDM5 COLQ PRX VWA8 ZIM2 ADCY2 SLC33A1 HARS1 CCDC25 INPP4A PVR RNF19A RPL28 KLK15 ADPRM MGAT3 POLR2J2
HTATSF1 PIGV RPS6 NRIP2 CASP9 AICDA CTDP1 MSL3 RPL13A ZNF839 MYO15A SEZ6L PDCD1 FGF23 POLL KATNA1 UIMC1 NPHS1 DELE1 DPYSL4 LOC400084 IFT88 PACRG SRRM1 AK2
NAALADL1 ZNF335 AP2A2 TAS2R4 LINC01565 RPL17 YTHDC2 SUGP1 MATN4 BEND5 VPS45 ACKR2 EMC1 ATP5MJ ATP9B TTLL1 CST8 FBXL2 CLUL1 RREB1 WDR7 PDZD7 CNDP2 PEX5 EAPP
TMEM120B NAA80 SIRT4 SPAG7 DSTYK RPN1 SHANK1 TAS2R7 ECEL1 CXXC1 CADM3 GJC2 QTRT1 RPL29 TTC4 IRF4 PCBP3 DNAJC2 RPL5 RAD54L2 RAG1 MBL1P TMEM70 HMGB1 RPL11

Down-regulated or lower (300):
ACOXL ADAM3A ADAMTS20 ADCY10 AGAP2 AGO2 AKIRIN2-AS1 ALX3 ANKRD36BP2 ANKS1B AP4E1 APAF1 ARHGAP28 ARHGEF16 ARID3B ARPIN ATP1B4 ATXN3 ATXN3L BARX2 BAZ2A BCAM BMP8B BPESC1 BTG4
BTNL2 BTRC BZW2 C13ORF41 C3orf36 CALML3 CAPN10 CARD10 CATR1 CCDC144A CCDC33 CCDC9 CCZ1 CD24 CDH20 CENPO CFAP46 CFAP68 CHRNA6 CHRNB3 CMPK1 CNGB1 CNOT9 CNTN5 CRABP2
CRACDL CRYBG2 CYLC1 CYSLTR1 CYTH4 DDR1-DT DENND2D DIAPH2-AS1 DIAPH3 DLGAP1 DMC1 DNAJC22 DNAJC28 DOK2 DSTNP2 DYRK1A EEF2 EIF4EBP2 ELF4 ELK4 ENDOU ENOX2 ENTPD2 ERC2-IT1 ETV3
EXOC6B EXOSC1 F2RL2 FAM13C FAM182B FAM186A FAM20B FCGR1A FLJ11292 FLJ21369 FOXE3 FRAS1 GABRA3 GABRG3 GARNL3 GIPR GLP1R GLRA1 GNAT1 GP5 GPR107 GPR25 GPR50 GPR85 GRIP1
GTPBP10 H2AC15 HCRTR1 HEXA-AS1 HMG20B HNF1A HOXD12 HRH4 HS3ST3B1 HTR3B ICOSLG IFNA16 IFNA21 IFNA8 IKZF1 IL9R IMPG2 ITGB1 JAK3 KCNA10 KCNB2 KCNC2 KCNH1 KCNV2 KHDRBS2
KIAA0087 KIAA0408 KIF24 KLF17P1 KLHL36 KLK13 KNL1 KRT84 KRTAP5-9 KYAT1 LCOR LFNG LHCGR LINC00588 LINC00837 LOC100127886 LOC100287483 LOC100505960 LOC1720 LOC51145 LOC57399 LOC647070 LPAR4 LRRC37BP1 MAGEB3
MAGEB4 MAP2K7 MAPK11 MBOAT7 MCF2L2 MGC4859 MLX MMP20 MROH9 MTMR7 MTMR8 MYEF2 MYL7 MYO7B NAA50 NAG18 NCR1 NDUFAF5 NECTIN1 NEU2 NF1 NF2 NIN NME8 NR2F6
NSUN7 NUDT7 NYX OAZ1 OR12D3 OR7E24 OR7E87P PAPOLB PARD6B PAX4 PBOV1 PCBD1 PCDHGB6 PDCL PDE6C PDGFB PHLDA2 PIK3CG PIWIL1 PKD1L1-AS1 PLCL2 PLEKHH3 POLR2A POU2F3 PPARA
PPARD PPEF2 PPIA PPP1R3A PRDM10 PRDM9 PRO2012 PSORS1C1 PTPRJ PTTG2 PXN RAD21L1 RAD23B RARS2 RAVER2 RBMY2FP RCE1 RFPL3S RGP1 RGS12 RGS6 RIBC2 RNF185 RPL24 RPL3
RPS2P45 RXFP3 S100A13 SACK1E SCUBE3 SEMA3D SH3BGRL3 SH3BP1 SIGLEC7 SIGLEC8 SLC13A1 SLC1A7 SLC39A9 SLC4A7 SMG5 SNTB2 SOX30 SP1 SP3P SPATA1 SPDEF SPIN2A SPO11 SRCAP ST7L
SYCE1L TAS2R8 TBL1Y TBX6 TEF TEX13A THAP3 THPO TLE6 TLL1 TMC7 TMEM156 TMOD2 TNFRSF9 TNP2 TP73 TRADD TRAF2 TRAF4 TRBC2 TRMT9B TSBP1 TSPY1 TTC38 TTC39A
TTTY2 UBE3A USH2A USP22 USP49 VAC14 VPS50 VRTN XCR1 XIST YY1 ZC3H7B ZFP64 ZNF157 ZNF219 ZNF355P ZNF471 ZNF484 ZNF613 ZNF695 ZNF780B ZNF80 ZNF813 ZNF814 ZNF821

Set: GPR31 knockdown 96h MCF7
